Organism: Homo sapiens
Source: Enrichr library LINCS L1000 Chem Pert
Set type: genes differentially expressed after treatment with a drug or compound
Resource: https://clue.io/

Up-regulated or higher (35):
- FAM234B (family with sequence similarity 234 member B)
- RAD50 (RAD50 double strand break repair protein)
- ASMT (acetylserotonin O-methyltransferase)
- HERC5 (HECT and RLD domain containing E3 ubiquitin protein ligase 5)
- TCERG1 (transcription elongation regulator 1)
- GABBR2 (gamma-aminobutyric acid type B receptor subunit 2)
- HUS1 (HUS1 checkpoint clamp component)
- ETV2 (ETS variant transcription factor 2)
- CASP6 (caspase 6)
- EBP (EBP cholestenol delta-isomerase)
- CACNA1G (calcium voltage-gated channel subunit alpha1 G)
- L1CAM (L1 cell adhesion molecule)
- ATP2B3 (ATPase plasma membrane Ca2+ transporting 3)
- EYA2 (EYA transcriptional coactivator and phosphatase 2)
- ATP2B1 (ATPase plasma membrane Ca2+ transporting 1)
- GNL3L (G protein nucleolar 3 like)
- PNP (purine nucleoside phosphorylase)
- APOE (apolipoprotein E)
- ASTN2 (astrotactin 2)
- AGK (acylglycerol kinase)
- TP53 (tumor protein p53)
- TAF1A (TATA-box binding protein associated factor, RNA polymerase I subunit A)
- CCNA2 (cyclin A2)
- GUF1 (GTP binding elongation factor GUF1)
- CAV2 (caveolin 2)
- EIF1AX (eukaryotic translation initiation factor 1A X-linked)
- ASCL1 (achaete-scute family bHLH transcription factor 1)
- BLCAP (BLCAP apoptosis inducing factor)
- ITGB2 (integrin subunit beta 2)
- PDLIM2 (PDZ and LIM domain 2)
- CEBPD (CCAAT enhancer binding protein delta)
- OTOF (otoferlin)
- QKI (QKI, KH domain containing RNA binding)
- ARID5B (AT-rich interaction domain 5B)
- DUSP22 (dual specificity phosphatase 22)

Down-regulated or lower (90):
LAGE3 APOE CDC14A HYOU1 DDX5 DFFB C2CD2 TSPAN3 B3GAT3 DENND6B BTD DBN1 SNCA RTL10 FGF18 CENPA TIMM17B DRAM1 DAXX MICALL1 ASB4 DCAKD PAFAH1B3 AGGF1 AMD1
ARIH2 YRDC ELF5 FKBP15 GRN ACOX1 BCL6 ACTB GRK3 GABRG2 GTF2A1 CDC6 CD86 GNAS ZC2HC1C TRMO MYL9 GNPDA1 GGTLC2 FLJ11292 OXCT1 RPN1 HROB CHMP6 AMZ2
BZW1 SACK1E FOLH1 CDKL5 AMH CDC123 DUSP3 CES3 NOP14-AS1 BCL7A DEGS1 CNOT4 ASB1 ANXA11 CYP2D6 ARL1 JMJD6 BCAR3 ALOX12 DICER1 STAT5B CHST3 ATP6V1D PIP4K2B ALOX12B
GPX7 RRP8 COA1 BAD CHEK1 CDC16 GFI1B CEP97 ADCY1 GUCY1A2 TRAM2 GFRA3 TFDP1 CBLB MAPK13

Gene list: CPC013 MCF7 24H-BRD-K63068307-10.0
